# PLK1 knockdown 96h A375

Organism: Homo sapiens
Source: Enrichr library L1000 Kinase and GPCR Perturbations
Set type: genes differentially expressed after knockdown, knockout, mutation or overexpression of the named gene
Resource: https://clue.io/

Up-regulated or higher (300):
MAU2, ARHGEF11, GTPBP1, RASGRF1, NCOR1, GH2, RERE, SART3, H2AP, WIZ, SCIN, HNF4G, AFF2, FUT6, RNF17, MOS, AGFG2, HRH2, GH1, TRIP11, DPF3, PARP11, KRTAP2-4, GAL3ST4, PRPF31,
RAP1GAP, HNF1A, ZNF695, OPN1SW, OR6A2, OMP, GPR50, ARHGAP35, ACTR8, MTNAP1, FOXA2, SH3BP2, DCAF1, GJA3, TTC21B, C22orf46P, MED20, TRIM3, FOXD2, SYT12, EMC1, SETD2, RBMY2FP, MAP3K13, SLC7A4,
FAM106A, TNFSF11, CPLANE2, OR2J2, AAK1, PRX, NCS1, SPTBN4, ZNF79, DBF4B, CASP2, PRLH, NRDE2, SMURF1, LMTK2, PCDHGB6, MTNR1B, OCM2, SLC22A13, VAV2, ILRUN, ZNF480, HERC3, SP1, IFNA21,
IFNA4, SAYSD1, MTOR, JPH2, LY6G6E, PLEKHG6, SIGLEC7, MYO10, DOCK5, DNAH2, TAS2R7, KCNK13, NLGN4Y, AVPR2, RAB35, DNMT1, EFCAB6, FAT1, GAB1, RAB40A, SARDH, BCL2, PRKAB1, VAV3, HES2,
PVT1, KIR2DS3, HCN4, PDGFB, HABP4, HCG4, SHH, SRF, CAMSAP1, ATP6V0A2, SPICE1, PARP3, NFYA, EXTL3, SLC6A12, TAAR2, FCGR1A, UBTD1, ZNF3, PPARD, GPR39, VPS53, TBL1Y, TAS2R13, GCNT4,
LENEP, NR5A1, LCOR, PCDHGC3, MAPKBP1, CPSF4, PSG11, TUBGCP4, OR10H2, LIMK1, MYH15, MERTK, VEZT, CBX2, TACR1, C2CD3, RBMXL2, ATP2A2, IGF2-AS, NAG18, H4C7, SP2, ERCC4, CEP290, CLEC16A,
TBC1D1, ULK4, ADO, GUCA1A, URB1, GPR75, SOX14, PTPRJ, ZNF667, KIAA0509, POLG, ANKRD34C, ZNF391, DNM2, N4BP2L2-IT2, HTN1, PPP1R37, PCDHB17P, DOCK6, QRICH1, TCF3, DRAP1, TOP3A, IFNA1, SYN3,
MSH4, PAK1, DOP1A, IFNA7, OR12D3, AFAP1, TRPC4, PDE12, RAB40AL, MAP2K7, ZNF407, LRRC14, H3-4, FLJ21369, PDE3A, AKAP5, KIAA1654, KANSL3, XCR1, ZNF510, LOC100287483, ADCYAP1R1, TEF, HUWE1, CHRNE,
USP29, GRIN2C, MAL, RGS12, DDX52, KIR3DL1, ASCL3, PPARA, TRPC2, ACTL7B, UBE3A, IFNA6, PDPR, TMEM8B, LZTS1, FZD8, TACR3, LINC01711, B3GALT5, GARNL3, PILRA, CASK, SMR3B, HOXD9, EPS15L1,
CHRNA1, EXOG, OVOL1, CEACAM3, AVPR1A, GNL3LP1, CD84, MIP, KRT84, ABCF2, HLA-DOA, HFE, CRHR2, SYMPK, POU2F1, PPBPP2, PLA2R1, CDKL5, SMG7-AS1, DOT1L, TBC1D9B, TSGA10, NEUROD4, DRD3, RAD54L2,
ZFYVE9, SUGP2, DISC1, SLC8A1, HNF4A, NFKB2, CHRNA10, ZNF549, HTR1A, EXOC7, CCHCR1, FN3K, GIPR, R3HDM1, MCPH1, DKFZP434C153, CYTH1, NPAS2, PRUNE1, MYO9B, PLA2G2F, PRAMEF10, TTC22, NPY4R, SYNJ2,
CNR2, FBXW10B, CHRNA4, NIPAL3, RBMS2, P2RY4, RBM19, ZNF460, VIM, S100A13, NUP188, ASCL2, TMEM53, GABRA4, OR1F2P, CHRNB4, PXN, DHX34, EHMT1, ASIC3, CDADC1, GPX5, SPAG11B, TFEB, EFNA2

Down-regulated or lower (300):
BBIP1, GOLGA8G, HEMK2, NKX2-8, RPS27, MAPKAPK5-AS1, HIF3A, DHODH, NDUFB7, RPGRIP1, PIWIL2, LOC100130741, SOCS3, ZNF276, INKA2, SLC19A4P, NKX6-1, ITGAE, POLG2, IARS2, ODR4, RPS15A, SLCO1A2, KIF25, LLGL1,
WNT6, ASMTL-AS1, ASIC2, AQP7, RPS4X, BFSP2, THUMPD1, LIN7B, MTHFD2L, GABRR2, CIAPIN1, RPL7A, DCLRE1A, CDC20, COIL, ZMYM1, TNXB, TM9SF2, PCCA, INSIG1, RPSA, TIAL1, UQCRC1, OSGIN2, GP6,
SQSTM1, COX4I1, PLA2G3, PPY2P, CCDC85B, CCT8L2, ADCY10, PLAAT2, GABRG3, MAPK3, RPLP1, AP3S2, PEX11A, PIGN, TMEM223, LMBRD1, HIRIP3, OR12D2, ZNF208, DENND6B, MADCAM1, EIF2B4, TAAR3P, KCNC3, GRIP2,
DXO, LOC441601, CPEB3, PSMB10, CDKN2A, MRE11, EXOC6B, MRPS31, ATP6AP2, DYRK1A, KCNQ1DN, RPL32, SUPT20H, RRN3P1, FLJ20712, LOC145678, ZNF324B, CACNA1F, NOX5, ATP5PO, OR3A2, USP19, PDCD2, NUDT7, SMPD3,
CIDEA, EDA2R, SNRNP200, RRAGA, PIGV, NENF, CLN3, PHKG2, RPL37, LOC400084, FBXL8, IQCK, ABI2, TMEM208, TUFM, LRP3, UPK3A, PTCD2, SGF29, PTEN, VIPR2, CD40LG, GEMIN2, CATR1, STK16,
GHITM, TUSC2, PDE11A, NUDT9, C13ORF41, TLE6, SPACA1, KRT37, ZNF613, UBE2L6, NPAT, CD226, PDZD7, OR7E24, WWOX, RPS12, KCNA6, RENBP, SLC35A1, WNT1, ERGIC3, GSTM2, CYLC1, SLC66A3, ZNF205-AS1,
PIN4, LRRC41, DDX28, AURKC, TBPL1, RPS23, HUNK, RPS3A, RPL36A, REG1CP, GNPDA1, EEF1A1, ITPA, HTR6, RARB, ETV7, PPP4C, SNCG, STAG3L4, ZNF384, ARL3, H2AC16, PPIEL, OR5I1, HADHA,
RPS2P45, CT62, GIGYF2, RPS10, KLHL36, RPS19, SAA3P, ATRAID, USP14, GAN, PRKAA2, LARP7, USP49, H2BC15, GCFC2, CCDC144A, LOC80054, RPL27, CCNB1, HTR4, TRMO, LAMA1, C2CD2L, HSBP1, H2AX,
EPHA3, ZCCHC14, NUP93, PPP2R2D, MPPED1, FAM182B, NAGLU, GIN1, DNAJC8, ZSCAN12, OSBP, RPS16, TBC1D15, SNTB2, ZC3H13, THNSL1, PSMC4, AAMP, LRRC37BP1, NFU1, DFFB, ENTPD2, RPS18, GUK1, LSM5,
RPLP0, SOX2, TKFC, MUTYH, PPEF1, LYRM9, SETD4, LGALS1, ADAM30, RPL41, HOXA2, MATCAP2, EIF4E2, PIK3C3, COQ6, ERI2, RPL21, ASAH1, TRIM17, NPAS1, ACTR1B, LINC00328, SCN7A, LHX5, MYCBP,
CREBZF, ZMYM4, BNIP1, COPS8, CRYBB3, KCNC2, ATF2, ARMCX4, AMELY, H4C13, ABCC9, ABCB6, RPL9, ZNHIT2, LOC100130331, GP9, RPN1, SLC35E2A, RPL23A, TRGV5, LPAL2, DARS2, NDUFA5, UBR4, CRBN,
SSX3, UCHL5, SIRT5, GPR19, ANXA7, CPS1-IT1, SH2B1, UBXN8, ALDOAP2, STUB1, ROM1, RFPL1S, GNAO1, RPS3, ADAM20, GCDH, FAM66D, PALB2, PAF1, VSTM4, C19orf73, APOE, RER1, SLIT1, EZH1
